Organism: Homo sapiens
Source: Enrichr library RNAseq Automatic GEO Signatures Human
Set type: genes differentially expressed between conditions of a GEO RNA-seq study

Up-regulated or higher (250):
ABAT, ABI3, AC007899.3, ACAN, ACTN4, ADAMTSL4, ADCK1, ADGRG3, AIFM2, ALDH4A1, ANGPT4, ANGPTL7, ANKLE1, ANKRD52, AP1S3, AP4E1, ARHGAP31, ARMC9, ASB16, B3GALT1, BICD1, CAPN3, CARD6, CARINH, CASZ1,
CCDC136, CCDC150, CCDC97, CCND2, CCT8P1, CDKN2A, CEBPD, CFAP157, CHKA, CHMP4BP1, CHST10, CHST12, CMBL, CMPK2, CMYA5, CNTF, CNTLN, CPNE5, CPT1A, CTC-479C5.12, CTD-2339M3.1, CTSC, CXCR2, DDR2, DDX60,
DDX60L, DGCR8, DIS3L2, DNAJB11, DPF3, DPP9, DVL3, ECM2, EIF2AK2, EIF4G3, ENC1, ENTPD7, EOGT, EP400P1, EXOG, EXTL2, FAIM, FAM120C, FAM209A, FAM91A3P, FBXL18, FBXL6, FBXO39, FBXO6, FDPSP3,
FEZ1, FGD2, FOXP4, FRMD5, FUS, G6PD, GALNT5, GALNT6, GAS7, GDAP1, GDPGP1, GFOD1, GMPR, GNB4, GOLIM4, GPR18, GPR34, GPR75, GREB1, GSK3A, HCFC1, HERC2P4, HERC6, HIVEP3, HMGB1P3,
HMOX1, HOXB6, HOXB7, HSH2D, HTR2B, IFI44, IFI44L, IFIT1, IFIT3, IFNW1, IGHEP2, IGHVII-20-3, IL18, ISL2, ITGA10, ITGA3, JHY, KCNQ5, KIFBP, KLC1, LCTL, LDHAL6CP, LIMK1, MAP1B, MAP2K4P1,
MAP4, MCOLN1, MDM2, MIA2, MICAL3, MIDN, MIR9-1HG, MLC1, MPV17L2, MT-ATP8, MT-CYB, MT-ND1, MT-ND2, MT-ND4, MT-ND5, MT-ND6, MTATP6P1, MTMR2, MTND2P28, MX1, NBEAL2, NLRP2, OAF, OAS2, OAS3,
OASL, OSBPL5, P2RY1, PAK6, PANK1, PDSS1P1, PHACTR1, PHKA1P1, PHLDB2, PHOSPHO1, PIK3R3, PLSCR1, PLSCR2, PLXNA2, PLXNB1, PPL, PRDM11, PRICKLE1, PRKD2, PRRG4, QRICH2, RASSF8, RHBDF2, RIGI, RIN3,
RP1-179N16.3, RP1-228P16.1, RP11-102M11.1, RP11-173G21.1, RP11-175B9.2, RP11-206L10.2, RP11-486B10.4, RP11-611O2.3, RP11-927P21.7, RP4-682C21.2, RRN3P2, RRN3P3, RSAD2, RSPH4A, RUBCN, RUSC2, RYKP1, SAMD9, SAMD9L, SAMHD1, SCAMP5, SCN9A, SEPTIN11, SERPINB8, SETD1A,
SETD1B, SFXN5, SIGLEC10, SLC16A6, SLC18B1, SLC20A1, SLC22A20P, SLC2A12, SLC2A6, SLC35D4, SLC36A1, SLC37A1, SLC4A11, SLFNL1, SP2, SPRN, SRGAP2, STXBP5, STXBP5L, SULF2, SUSD1, TAFA2, TCF3P1, TIGAR, TMEM178B,
TMEM62, TMT1A, TOGARAM2, TP53I3, TPMT, TRIM14, TTC16, TTC24, TTYH3, UACA, UCHL1, ULBP2, UNK, USB1, USP40, VSIG10, VTI1A, VWCE, XAF1, ZDHHC4P1, ZFPM2, ZFTA, ZNF117, ZNF469, ZNF594

Down-regulated or lower (250):
HILPDA, ESYT2, FAM153CP, ZNF277, TRBV18, DNAJC21, TRAV8-2, RPL35A, RPL14, TPT1, LRRC23, RPS3A, TRAV18, HABP4, ZNF143, ABCG1, NIPSNAP1, TMEM245, GINM1, KDELR1, RPS12, NFRKB, MNMIP1, RPS29, FHL1,
IGF1R, CFDP1, TRBV6-5, CXCR4, SERGEF, BTAF1, SUDS3, RPS18, ENO2, HPS4, ZDBF2, RPS6, CD48, TIMP2, RPL3, RP11-371A22.1, ARMCX6, GNPDA1, SDK2, RPS15A, OTUD1, UFL1, TSC22D3, WSB1, DRAM2,
RPL12, RPL39, MARCHF9, MPI, KHNYN, CYLD, CRTAP, RPS20, GNE, RPL13A, EIF3H, HSF4, EEF1A2, DCAF16, RHBDD1, RPL31, RPL27A, RPL23AP42, LDAF1, RBPJ, SGTB, PNCK, CCNI, KIAA0040, RPL21,
DUSP3, HECA, MAGED2, REM2, ATRNL1, RPS27, RACK1, RNASET2, DENND11, ZBTB25, CUTC, SPATA7, PDK1, ZFAND1, RPL5, GPI, COX7C, TRBV11-1, TRAV16, NOL3, CRYBG3, EIF2A, EEF1A1P11, GPALPP1, SETD7,
RSL24D1, RPL10, ZMYM3, PDE4D, STC2, ZNF184, CDKN1B, TMEM167B, NACA, TMF1, CNIH1, BLOC1S5, SSR2, CFAP36, TRBV2, EEF1A1P12, EIF4B, GGPS1, HSD17B11, CAPN7, IGBP1, RSL1D1, VEGFA, KDM7A, GNAS,
ADTRP, PPCS, STN1, ATF1, ZNF274, RPL9P8, EIF3L, STAT5B, PFDN5, ERCC5, CTC-451P13.1, RRAGD, GPR157, RPL32, MTR, P2RY10, ELP2, CERK, KDM3A, NAP1L1, UQCRB, RPS8, DEPP1, PPP1R3B, RPL37,
RPL22, EEF1A1P9, RPL13AP7, CUL7, VLDLR, ERGIC1, CREBL2, ANAPC16, FBXL3, UNC119B, RPS23, ADPRM, RPL7, UBA52, KRABD4, SLC2A3, GBP2, RPL36A, PRKAR1A, ALDOC, ZYG11B, SMIM26, NRN1, EEF1A1P5, NLGN2,
CMPK1, TNNC1, RPL30, TOMM20, EVI2A, RPL26, CAMK2D, RPS14, RGCC, EIF3E, EEF1A1P13, EIF2S3, PNRC1, FGF11, ACVR2B, RPL32P29, MYO1B, CAMK2G, RPL17, RPL11, AGTPBP1, RPL27, SDCBP, TTC3, RPS24,
RPL38, RPS27A, RPS13, ARHGAP12, RPS11, RPS3, TMEM59, EEF1A1, LEPROTL1, CAMKK1, CLPX, RP11-889L3.1, EIF4A2, APPL1, SARAF, DPP4, TNFRSF11A, ALDH6A1, RPL7A, ANKZF1, MTIF3, TMEM123, SRPX, EEF1A1P6, CCNG1,
MXI1, RPL34, RPL23A, TMEM65, RPL24, LETMD1, GGA2, GKAP1, P4HA1, CSDE1, TSLIG2, CMB9-22P13.1, EEF1G, IRF2BP2, TOMM7, RWDD2A, ITM2A, TTC9, SNHG32, RPS25, UBE2R2, CD27, ERGIC3, TRBV11-3, DHX40

Gene list: Redox Iron Accompany Latency GSE127468 1
Study: GSE127468
